Gene list: CRCGN015_MCF10A_48H:D09
Species: Homo sapiens
Database: Harmonizome dataset Carcinogenome Chemical Perturbation Carcinogenicity Signatures
Description: 2,4-dinitrotoluene 11.11 um perturbation at 48 h in MCF10A (Carcinogenome)
Set type: small molecule perturbation
Association: gene-small molecule perturbation associations by differential expression of gene following small molecule perturbation
Measurement: gene expression by L1000 assay

Increased expression (10):
- SLC37A4 (solute carrier family 37 member 4)
- PRKCQ (protein kinase C theta)
- MAMLD1 (mastermind like domain containing 1)
- ITK (IL2 inducible T cell kinase)
- ALDOC (aldolase, fructose-bisphosphate C)
- ZNF589 (zinc finger protein 589)
- GPR171 (G protein-coupled receptor 171)
- NLRP2B (NLR family pyrin domain containing 2B)
- TRAPPC4 (trafficking protein particle complex subunit 4)
- TUBG1 (tubulin gamma 1)

Decreased expression (10):
S100A8, PUF60, KRT7, FIS1, SCRIB, KRT14, HSPA5, VIM, HMG20B, PLEKHA2
